BRD-A79248021
Homo sapiens, Harmonizome dataset LINCS L1000 CMAP Chemical Perturbation Consensus Signatures

Set type: small molecule perturbation
Association: gene-small molecule associations by differential expression of gene following small molecule perturbation
Measurement: gene expression by L1000 assay

Increased expression (222):
OR1D2, CDR2L, KLF13, MAP4K2, AGER, ARAP1, DNM1, SPTAN1, GDPD5, PDZD7, CHST3, SAFB, LHPP, SEMA6B, TMEM131L, ABCA3, TUBB4B, GALNT2, CTIF, GATAD2A, HMHB1, PELP1, PPM1G, CLIP2, TRPV1,
FLNA, ARHGEF1, BLTP2, CDKL5, LOXL1, MYH9, DVL3, KIAA0040, MAP4, GAA, SH2B2, MVP, MYH7B, MMP15, RNF2, PPME1, MAP7D1, DAG1, RBCK1, EPB41L2, GSK3A, SNRNP70, EIF4G1, AGRN, LMNA,
UCP2, DALRD3, SUPT6H, DBN1, PAQR6, FAM168B, KLC2, UNC93B1, UBTF, CACNB3, PIP5K1C, LRRC32, GPC1, BRMS1, ABCA7, PXN, TFE3, CDK16, AATF, GBF1, LAMP3, B3GAT3, SH2D2A, IRF2BP1, PNPLA6,
MPRIP, SEC31B, INPPL1, COL7A1, PLOD3, BICRA, VASP, HDAC6, LPCAT1, PITPNM1, FAM53B, SNAPC4, GIT1, MAPK7, FLOT2, DAPK3, ERBB2, ACTN4, CXXC1, ELAVL3, HNRNPU, SFSWAP, HGS, SORL1, SMG6,
CHD4, ITPK1, ASCL3, NOC2L, PCSK7, SYNPO, TENM4, CDC42EP2, ENO2, ZBTB7A, TUBB3, TCOF1, FADS3, INTS1, APLP2, LCAT, AMH, TLN2, NHLH2, CER1, NR5A1, DENND3, PPP1R13L, EIF5B, SFTPC,
DDX49, KDM1A, ITGB2, GSTM2, MYBBP1A, MPPED1, PRKCI, EHD2, OTUB1, AKT2, SDC4, ZYX, POTEKP, HNRNPA0, CEP250, GNB2, ZMIZ1, GRN, DNM2, SRRT, FEZ1, DOCK5, SMURF1, SH3GL1, FSTL3,
NISCH, CD93, PDLIM7, ZFHX3, GLG1, SLC26A6, GCN1, PACS2, BMP1, PRSS53, PRRC2A, ENDOD1, GPR107, NPTXR, ARID3A, PRR14, HEG1, PRMT2IP, MAST2, EGLN2, PDGFA, TMEM59L, TMEM115, ATP13A2, MRC2,
VASH1, FOXK2, ARHGAP33, AP2A2, LGALS1, FTSJ3, PRKCD, MED15, MYBL2, RPS6KA1, PKN1, CDH15, HECTD3, PTK7, SPTBN1, CORO1B, DOHH, TBCB, DHCR24, TMEM259, CDC25B, STEAP3, EHD1, CIC, CLIP3,
NCLN, LSS, SLC16A3, RALGDS, APC2, LTBP4, PRKCSH, POLRMT, SFTPD, SF3B2, APLP1, ARFGAP3, DGKZ, LASP1, EXTL3, SLC6A4, CEP164, TMEM120B, RHOG, SFTPA2, RBM15B, RUNX1

Decreased expression (273):
BET1, HAX1, GTF3C3, SLC35B1, PARP11, METTL9, UQCRC2, ETFDH, PPIE, DUS4L, PIGH, OXSM, RXYLT1, TDP2, HDDC2, MED8, NSUN3, GIN1, NIT2, DCTD, SLC38A6, NDUFAB1, ODR4, RNF13, MIS12,
MED21, HADHA, CTLA4, SNX3, ZBTB25, FERRY3, MOCS2, NUDT2, ME1, SNAP23, RAP1B, ETNK1, ZNF143, ANAPC10, RAD51AP1, CNPY2, MAGOHB, PARP16, STAM2, KRCC1, RHEBP1, TMEM33, ZNF184, RIT1, CKS2,
ZNF189, CDC23, COMMD10, ATP6V1G1, MTX2, SKIC8, DCLRE1A, STEAP1, ELP4, PPA2, ZNF140, STMN1, RMI1, PTGS2, ATF1, CRIPT, SLC35D2, KRIT1, TEFM, SLC35E3, NUP37, MTO1, ITGB3BP, POLR3K, ZSCAN31,
CEP76, TACO1, TRAPPC2L, UQCR11, RARRES1, NDUFA6, SDHC, CCDC59, COQ2, ZKSCAN4, SUPT4H1, POT1, SCN3A, POLE2, ADPGK, NDUFA5, UBASH3A, BMAL2, ORC4, PPP2R3C, LAMTOR3, ARL4A, SEC61B, SAR1B, RGS20,
ADPRM, DECR1, CYB5R4, NDUFAF1, TANK, TEX30, SPATS2, COCH, DGUOK, DHX40, YEATS4, ACTR10, LDAH, ASNSD1, POLE3, HSD17B11, MRPL40, ACOT13, CGRRF1, MRPS33, ZNHIT3, DNAJC15, CRADD, CDC37L1, RBM48,
ARG2, USP15, SLC7A11, LSM8, TMEM168, LIAS, EXOSC8, HIBCH, EIF1B, MCTP1, DUSP11, TSPAN31, MON2, MRS2, MMADHC, TGDS, SNAPC5, LRIF1, RPL41, SEC22A, ZNF652, IMPACT, ARL1, MED7, ASCC1,
TRMO, TMEM14B, CAPZA2, NUDT6, GATAD1, PCCB, NPL, MRPL35, NFU1, ATG12, COPS3, INTS14, KATNBL1, ICE2, EIF4E2, NDUFS4, DDIT4, SNAPC3, CENPQ, MPC2, PIGC, PPIC, TPRKB, CAND1, GMCL1,
CASP4, EEF1E1, ALG5, TMEM39A, GSTO1, TRAPPC13, TMEM208, C1orf174, MFSD6, TMEM38B, MAGT1, HUS1, RBM23, STAMBP, EMC7, CACYBP, GTF2A2, RNF7, RWDD2A, PSMA4, MOB4, ALKBH1, NEIL3, PRDM13, CREM,
PDE4B, CNIH1, TRIP4, PMPCB, SELENOF, STX17, TIPIN, EFCAB11, CDC73, N4BP2L2, SNX16, DTWD1, NRBF2, TOM1L1, DEF8, MED28, CMAS, CKS1B, MYCBP, HMG20A, PRELID3B, ATG5, OIP5, PEX7, COQ3,
TM2D1, FNTA, ALX1, SLC35A5, NDUFB6, SLC35A1, GULP1, PPWD1, FCF1, PELO, ZCCHC10, TXNDC15, RNF14, TSG101, KANSL2, COMMD8, POP4, MARCHF5, MAD2L1, MRPS10, PPID, GDE1, ASB7, ACTR6, ADI1,
ZNF226, MERTK, RNFT1, GNG10, ATP6V0A2, BNIP1, FKBP14, KRABD4, PALS1, UEVLD, AUH, FAABTP, ATG14, EOLA1, POLR2G, GUF1, TCF12, PPCS, SLC15A2, RAN, RAB9A, PSMG1, PEX12
